# XCT 790

Organism: Homo sapiens
Source: Harmonizome dataset DeepCoverMOA Drug Mechanisms of Action
Set type: drug perturbation
Association: gene-small molecule associations by differential expression of gene following small molecule perturbation
Measurement: protein expression by mass spectrometry

A cinnamamide that has formula C23H13F9N4O3S. (Chemical Entities of Biological Interest Ontology, CHEBI_79999)

High expression (99):
FAM3A, TOP1MT, SGSH, CPA4, FEM1C, CHCHD2P9, SLC38A2, NIBAN1, LAMC2, UPP1, ZFYVE28, POLR3K, LANCL3, VAMP4, B4GALT5, SLFN5, GAS6, ZNF672, RGL3, TMEM200A, ZNF268, SLC6A9, PCK2, GTPBP2, TRAIP,
USP53, TMEM39B, PET117, TAGLN, LTO1, FLYWCH1, SLC7A5, PDCD4, AREG, BACH1, PPP2R3C, MARCHF7, ASTE1, ITGA3, NRP1, FAN1, F3, AXL, TNFRSF6B, AHNAK2, PHF13, TNFRSF12A, BAHCC1, STC2, TRO,
SYNE3, NT5E, GRPEL2, SDC4, RHOBTB3, POLH, RNF166, BCAR3, COXFA4, TMEM231, FGD6, MICAL2, C11orf68, PTPRU, SPICE1, VCAN, IFRD1, RAP1GAP, AKAP12, ULBP1, ROBO3, AMZ2, GHITM, COL6A6, TENT5A,
LAMB3, ATF6B, SLC20A1, CANT1, FABP6, MT-CO2, TRERF1, F2R, GALNT6, ITGA6, PGGHG, SMOX, MUS81, PPARD, QTGAL, UNC13D, JDP2, LRRC8B, KLF4, LARP6, SLC7A1, GPATCH2L, SLC1A4, NDUFC2

Low expression (100):
- ABCA13 (ATP binding cassette subfamily A member 13)
- PEX7 (peroxisomal biogenesis factor 7)
- ANKRD24 (ankyrin repeat domain 24)
- SDF4 (stromal cell derived factor 4)
- ESRRA (estrogen related receptor alpha)
- ZKSCAN4 (zinc finger with KRAB and SCAN domains 4)
- BMP4 (bone morphogenetic protein 4)
- SERBP1 (SERPINE1 mRNA binding protein 1)
- EEF1A1 (eukaryotic translation elongation factor 1 alpha 1)
- ALKBH7 (alkB homolog 7, RNA demethylase)
- METTL18 (methyltransferase 18, RPL3 N3(tau)-histidine)
- ADPRH (ADP-ribosylarginine hydrolase)
- NUCB1 (nucleobindin 1)
- TOMM40L (translocase of outer mitochondrial membrane 40 like)
- ZBTB4 (zinc finger and BTB domain containing 4)
- GLG1 (golgi glycoprotein 1)
- ARSK (arylsulfatase family member K)
- CADPS2 (calcium dependent secretion activator 2)
- APOBEC3D (apolipoprotein B mRNA editing enzyme catalytic subunit 3D)
- DMAC2 (distal membrane arm assembly component 2)
- PTGES (prostaglandin E synthase)
- MOCS3 (molybdenum cofactor synthesis 3)
- BID (BH3 interacting domain death agonist)
- FBXL16 (F-box and leucine rich repeat protein 16)
- MYRF (myelin regulatory factor)
- COPRS (coordinator of PRMT5 and differentiation stimulator)
- TTC7A (tetratricopeptide repeat domain 7A)
- CYP24A1 (cytochrome P450 family 24 subfamily A member 1)
- SDC1 (syndecan 1)
- NRIP1 (nuclear receptor interacting protein 1)
- SMPD1 (sphingomyelin phosphodiesterase 1)
- FDFT1 (farnesyl-diphosphate farnesyltransferase 1)
- INPP5E (inositol polyphosphate-5-phosphatase E)
- TRAF5 (TNF receptor associated factor 5)
- PICK1 (protein interacting with PRKCA 1)
- TNFSF9 (TNF superfamily member 9)
- STEAP1 (STEAP family member 1)
- RAB20 (RAB20, member RAS oncogene family)
- COQ5 (coenzyme Q5, methyltransferase)
- SYT7 (synaptotagmin 7)
- MOCS2 (molybdenum cofactor synthesis 2)
- RMDN2 (regulator of microtubule dynamics 2)
- ABCB4 (ATP binding cassette subfamily B member 4)
- FDX1 (ferredoxin 1)
- DHCR24 (24-dehydrocholesterol reductase)
- THAP4 (THAP domain containing 4)
- CEP78 (centrosomal protein 78)
- PTPN14 (protein tyrosine phosphatase non-receptor type 14)
- TRMO (tRNA methyltransferase O)
- RIPK4 (receptor interacting serine/threonine kinase 4)
- CCNDBP1 (cyclin D1 binding protein 1)
- GALNT13 (polypeptide N-acetylgalactosaminyltransferase 13)
- GCSH (glycine cleavage system protein H)
- KCTD5 (potassium channel tetramerization domain containing 5)
- IP6K2 (inositol hexakisphosphate kinase 2)
- OGDHL (oxoglutarate dehydrogenase L)
- CHCHD4 (coiled-coil-helix-coiled-coil-helix domain containing 4)
- NPW (neuropeptide W)
- COQ7 (coenzyme Q7, hydroxylase)
- LRFN3 (leucine rich repeat and fibronectin type III domain containing 3)
- ZRANB1 (zinc finger RANBP2-type containing 1)
- DHRS3 (dehydrogenase/reductase 3)
- JUN (Jun proto-oncogene, AP-1 transcription factor subunit)
- CCNB1 (cyclin B1)
- ZFP64 (ZFP64 zinc finger protein)
- SHPRH (SNF2 histone linker PHD RING helicase)
- MAGEA12 (MAGE family member A12)
- MGMT (O-6-methylguanine-DNA methyltransferase)
- IFFO1 (intermediate filament family orphan 1)
- COQ6 (coenzyme Q6, monooxygenase)
- MED7 (mediator complex subunit 7)
- INCENP (inner centromere protein)
- TMEM161A (transmembrane protein 161A)
- KRT222 (keratin 222)
- FBXO31 (F-box protein 31)
- ZNF669 (zinc finger protein 669)
- ZSCAN20 (zinc finger and SCAN domain containing 20)
- SFXN5 (sideroflexin 5)
- XPA (XPA, DNA damage recognition and repair factor)
- FGF2 (fibroblast growth factor 2)
- PLSCR1 (phospholipid scramblase 1)
- MTRF1L (mitochondrial translation release factor 1 like)
- RFLNB (refilin B)
- CCDC85B (coiled-coil domain containing 85B)
- PHLDA3 (pleckstrin homology like domain family A member 3)
- HSD17B7 (hydroxysteroid 17-beta dehydrogenase 7)
- SLC25A39 (solute carrier family 25 member 39)
- KIAA0513 (KIAA0513)
- PDE8A (phosphodiesterase 8A)
- CSNK1G2 (casein kinase 1 gamma 2)
- CTDNEP1 (CTD nuclear envelope phosphatase 1)
- CMC1 (C-X9-C motif containing 1)
- KPNA5 (karyopherin subunit alpha 5)
- NOVA1 (NOVA alternative splicing regulator 1)
- GLDC (glycine decarboxylase)
- C1QTNF3 (C1q and TNF related 3)
- UBE2A (ubiquitin conjugating enzyme E2 A)
- AUNIP (aurora kinase A and ninein interacting protein)
- TUFT1 (tuftelin 1)
- KITLG (KIT ligand)

Link: https://pubchem.ncbi.nlm.nih.gov/compound/6918788
